Organism: Homo sapiens
Source: Harmonizome dataset LINCS L1000 CMAP Chemical Perturbation Consensus Signatures
Set type: small molecule perturbation
Association: gene-small molecule associations by differential expression of gene following small molecule perturbation
Measurement: gene expression by L1000 assay

Increased expression (233):
ABCC5, TARDBP, NUP133, IFIH1, FAM117A, HEXIM1, NKRF, ERCC6L, ZNF34, AURKA, GLA, RSAD2, HSPA2, GATA2, RANBP10, PIP5K1B, GLE1, RPS28, VWA5A, KDM5A, DPP6, CCNT1, SAP18, SNRPA, UBE4B,
OTUD3, PIM2, PCP4, HERC5, VCPIP1, ASMTL, EAF2, PRUNE1, SAMHD1, HINFP, ADIPOR2, PLEK, OSBP, MLLT3, SMG8, PRDM10, MAN2A2, MRNIP, ATG13, ZBTB5, CCR2, ORC1, SLC25A38, ANO3, VAMP1,
KCNE4, FOXN2, ATF7IP, CSNK2A2, ZC3HAV1, SPATA2, AUNIP, NDUFA1, CYSLTR2, FOCAD, BLM, PSMC1, BRD2, CARD8, STIL, PIK3R3, CDK11A, SAFB2, DEPDC1, IFI27, HYOU1, H2AX, FAXDC2, USPL1, LDAH,
SKP2, FAM53C, TENT5C, SETD2, CATSPERB, PADI2, PRKRIP1, TRIM52, CDK12, PCNT, TOP1, NOL9, BORA, SNRNP25, NR3C2, KIF20B, POP7, POLQ, GPR6, GP1BA, ALKBH1, IL10RA, SLC6A16, GNAL, ZFC3H1,
GNRH1, CABYR, MFAP1, TRAK2, OVGP1, NCAPD2, SLC6A12, MS4A3, RBBP6, TULP3, BAG3, PTTG1, SELP, SPINK4, NCAM1, HMMR, NXF1, DNAI4, CDH3, EPB41, MNDA, ZSCAN32, ATP6V1E1, RIGI, TSGA10,
FCER1G, CDC27, PTGDR, ASIC3, ZBTB40, RBM14, REG1A, HJURP, ANKRD13C-DT, SAXO6, CCDC88C, CDK13, MYL1, IFIT1, TIAL1, PSPC1, CTNND1, KIF2C, NUSAP1, SNIP1, MIS18BP1, RUNDC3B, CSPP1, BSCL2, ZBTB39,
WRAP73, TRIM58, RNF123, ZNF174, MLEC, MTM1, CDC25A, FBXO5, SESN1, MX1, BIN2, NDUFS3, RYR2, TFAM, NPL, THBS4, EXOSC10, SRPK3, NEMP1, C2CD2, ARHGAP19, KCNAB2, USP18, TRANK1, TSPYL2,
DBF4, NDST4, DNAJC3, TMCC2, LYN, DDIT3, KIF20A, ATP5F1B, ABCB6, PLCG2, CIITA, FUCA1, NAXD, ST6GALNAC2, SMC2, MCM10, PIAS1, ING1, CPAP, ISG15, OAS1, NUCB2, AJAP1, PLEKHO2, STIMATE,
ATAD2, POU4F2, IP6K2, CHCHD7, WIPF2, SLAMF8, TBC1D31, CSF1R, DDX24, TARP, PPP4R3A, ZER1, USP16, KCNB1, MYB, TOPORS, BANP, TESK2, CDK8, IRF8, REEP4, TFIP11, CALCB, CDC40, SPIB,
NANS, CDC6, INCENP, SORBS1, PINLYP, ISCA1, IFIT2, TTK

Decreased expression (171):
SERPINE1, IER3, DUSP6, LIF, KCNN4, IL36A, TNFRSF4, UBL4A, NAB1, IL17RC, MCL1, TNFRSF12A, EFNB3, SLC10A3, CCN2, TSPAN14, PGAP6, PHLDA1, ARF6, RIPOR1, SERPINB5, IGF1R, SEH1L, LIMS1, LAMB3,
GSDME, MDFI, TMEM185B, CRYBG2, AMDHD2, HERC2P3, EMP1, IFNGR2, RAN, KRT4, KRT81, TNFAIP1, DARS1, DMAC2L, TM4SF1, PVR, COX7A1, PAPPA, CLCF1, PLK3, PRR4, CCDC90B, TRPV4, SMYD2, INHBB,
MRPL24, C1QL1, SOAT2, CHST3, POLR3D, FSTL3, RARA, GRTP1, MAGEA3, NPAS2, SLC25A32, BICD1, PTPN14, CRIP2, SLC25A24, B3GALNT1, TWF2, NGF, SOCS3, ADAM15, TAGLN2, ELK3, JUNB, FOSL1, SHANK1,
SOX9, FEZ2, MMP19, TBR1, SH3TC1, PXDC1, SLC1A7, SLC4A2, SMAD3, PTPN12, UXS1, RAB28, GABRE, TRIOBP, HSBP1, UBASH3A, FOXD1, RUSF1, MELTF, COL18A1, ADSS2, PPP1R37, FPGS, DAGLA, GCNT3,
ENC1, DNASE1L1, SMYD5, PLPP2, FHL2, SCCPDH, LRP4, RHOD, PIM1, CRIP1, TGM1, TOM1, OSMR, SPATA20, BLVRA, MAP3K6, MAP1B, PDGFB, SPTBN2, BCKDK, ATP9B, MANSC1, NEUROD4, ARID5B, WSB2,
CTTN, CDK20, MAFF, LMNA, INPP1, GPR37, AMIGO2, ACTR3, CASP8, TRIB1, ADCY3, SEPTIN10, FHL3, COL13A1, PSMG1, SS18, MAPRE3, MALL, PPP1R13L, RTN4, LDLR, PFKFB4, DSG3, GNG12, PCDHA5,
DNAJC17, OR10C1, SLC20A1, PMVK, SCNN1B, ADAM12, ALPP, THBS3, PDS5A, DKK1, TRIP10, RASAL2, MVP, ALDH1A3, C17orf75, POMT2, CCIN, ARAP3, ADAMTSL2, EVA1B, TRMT61B

Gene list: BRD-K98444789
